Gene set: Dapagliflozin ((2S)-1,2-propanediol, hydrate)_HOP62
Species: Homo sapiens
Database: Harmonizome dataset Tahoe Therapeutics Tahoe 100M Perturbation Atlas
Description: Dapagliflozin ((2S)-1,2-propanediol, hydrate) perturbation in HOP62 cell line (Tahoe Therapeutics)
Set type: drug perturbation
Association: gene-drug perturbation associations by differential expression of gene following drug perturbation
Measurement: gene expression by RNA-seq

Increased expression (100):
SERPINE1, MYH9, JARID2, SMAD3, SEPTIN9, MAP4K4, MCL1, SIPA1L3, ELL2, HSP90AA1, HSP90AB1, SLC2A3, AXL, PCBP2, PLOD2, MT2A, RRM2, LOXL2, FNDC3B, SLC6A6, PLEC, ADM, CRIM1, HPCAL1, MSN,
RPL3, FAM13A, RPS18, TAC4, SHB, HSPA8, ICAM1, FTH1, ATP13A3, FOSL1, LDHA, NAMPT, NAV2, SLC2A1, EEF2, CENPF, SPOCK1, TPM3, ADAM17, FLNA, SYAP1, BHLHE41, NECTIN2, GPRC5A, MLPH,
TNS1, ITGB1, HJURP, IQGAP3, RNF220, BIRC3, UBC, UGCG, HILPDA, HIPK2, NUP58, APP, TOP2A, AKAP12, SFPQ, SPTBN1, ZFP36, HOOK2, PER1, YBX3, SNAP25, YBX1, CCNL1, DDIT4, NFE2L1,
CORO1C, CLIC4, HSPD1, POTEF, TFRC, TOP2B, MYO1B, RYBP, VAPA, TGM2, DOT1L, SYNJ2, PFKFB3, RASA3, DNAJC5, NPM1, PRRC2A, CLEC1B, NFE2L2, AFDN, PFKP, SLC20A1, EEF1A1, HMGN2, CKAP5

Decreased expression (100):
FN1 VIM HMGA2 IGF2 TMSB10 KCNMA1 HSP90B1 CDH13 RAI14 DST CANX CXCL8 ASPH LAMB3 LOX HSPA5 ACTG1 ZBTB20 AHNAK DCBLD2 COL5A1 IL1RAPL1 DNAAF9 FMN1 MAML3
ANXA2 BCAT1 NF1 TAS2R14 ANKRD12 RRBP1 P4HA1 GAPDH CHD9 CLMP MYL12A HERC4 CAVIN1 TNNC1 MYO10 P4HA2 TENM2 SAMD4A GLIS3 CD44 SUPT3H BRIP1 ERC1 ADAMTS6 IGFBP3
LIMCH1 JMJD1C BPTF APBB2 RBMS3 TAOK1 BICD1 TANC2 PRKCA TTC3 SMURF2 TPT1 MKLN1 EGFR CALM1 ARHGAP22 USP34 FBXL2 ABL2 CUX1 OGA GNB1 LRRFIP1 MYO9A ATRX
ANTXR2 ZFAND3 FER FRMD4A DOCK5 MAP4 AK1 RASSF8 VCL COL1A1 CEP350 BMPR2 SEC31A SBF2 GLG1 RAB2A COL6A2 PRSS23 IQGAP1 TMEM165 MBD5 WSB1 FNIP1 GOLGB1 NALF1
